Gene set: BRD-K36363294_I-BET151_MCF7_24_h_1.11_um
Species: Homo sapiens
Database: Harmonizome dataset LINCS L1000 CMAP Signatures of Differentially Expressed Genes for Small Molecules
Set type: small molecule perturbation
Association: gene-small molecule associations by differential expression of gene following small molecule perturbation
Measurement: gene expression by L1000 assay

Increased expression (79):
- NR2F2 (nuclear receptor subfamily 2 group F member 2)
- ARHGAP29 (Rho GTPase activating protein 29)
- MXRA7 (matrix remodeling associated 7)
- STXBP1 (syntaxin binding protein 1)
- TIMP1 (TIMP metallopeptidase inhibitor 1)
- NT5E (5'-nucleotidase ecto)
- TCF7L1 (transcription factor 7 like 1)
- BMP4 (bone morphogenetic protein 4)
- H2BC21 (H2B clustered histone 21)
- H2BC5 (H2B clustered histone 5)
- PRKAR1A (protein kinase cAMP-dependent type I regulatory subunit alpha)
- ACTA2 (actin alpha 2, smooth muscle)
- RHOB (ras homolog family member B)
- SRGN (serglycin)
- DSG2 (desmoglein 2)
- PTCH1 (patched 1)
- ZKSCAN1 (zinc finger with KRAB and SCAN domains 1)
- VIM (vimentin)
- ARHGEF10 (Rho guanine nucleotide exchange factor 10)
- ST3GAL5 (ST3 beta-galactoside alpha-2,3-sialyltransferase 5)
- MID1IP1 (MID1 interacting protein 1)
- GLRX (glutaredoxin)
- LGMN (legumain)
- PIK3R3 (phosphoinositide-3-kinase regulatory subunit 3)
- H2AC6 (H2A clustered histone 6)
- BTG2 (BTG anti-proliferation factor 2)
- FZD7 (frizzled class receptor 7)
- MTUS1 (microtubule associated scaffold protein 1)
- PDCD4 (programmed cell death 4)
- CKB (creatine kinase B)
- CCND2 (cyclin D2)
- METRN (meteorin, glial cell differentiation regulator)
- ABCA8 (ATP binding cassette subfamily A member 8)
- KIF1A (kinesin family member 1A)
- COX7A1 (cytochrome c oxidase subunit 7A1)
- ABCG1 (ATP binding cassette subfamily G member 1)
- MAPRE2 (microtubule associated protein RP/EB family member 2)
- TRIM2 (tripartite motif containing 2)
- SH3YL1 (SH3 and SYLF domain containing 1)
- H1-2 (H1.2 linker histone, cluster member)
- RAB40B (RAB40B, member RAS oncogene family)
- JARID2 (jumonji and AT-rich interaction domain containing 2)
- IGFBP5 (insulin like growth factor binding protein 5)
- MEAF6 (MYST/Esa1 associated factor 6)
- APMAP (adipocyte plasma membrane associated protein)
- SEPTIN10 (septin 10)
- CCDC92 (coiled-coil domain containing 92)
- ASMTL (acetylserotonin O-methyltransferase like)
- 1060P11.3
- STAR (steroidogenic acute regulatory protein)
- PPP1R3C (protein phosphatase 1 regulatory subunit 3C)
- LBH (LBH regulator of Wnt signaling pathway)
- PIGP (phosphatidylinositol glycan anchor biosynthesis class P)
- FNBP1 (formin binding protein 1)
- TNS1 (tensin 1)
- PLCB4 (phospholipase C beta 4)
- ABAT (4-aminobutyrate aminotransferase)
- BNIP3L (BCL2 interacting protein 3 like)
- SH3BGR (SH3 domain binding glutamate rich protein)
- NDRG1 (N-myc downstream regulated 1)
- SMAD3 (SMAD family member 3)
- ZDHHC11 (zDHHC palmitoyltransferase 11)
- DPYSL2 (dihydropyrimidinase like 2)
- ALDOC (aldolase, fructose-bisphosphate C)
- ENAH (ENAH actin regulator)
- CITED2 (Cbp/p300 interacting transactivator with ED-rich tail 2)
- APPBP2 (amyloid beta precursor protein binding protein 2)
- MEG3 (maternally expressed 3)
- H2BC4 (H2B clustered histone 4)
- SDC4 (syndecan 4)
- TPST2 (tyrosylprotein sulfotransferase 2)
- DDIT4 (DNA damage inducible transcript 4)
- LIMCH1 (LIM and calponin homology domains 1)
- H2AC25 (H2A clustered histone 25)
- MARCKSL1 (MARCKS like 1)
- NPC2 (NPC intracellular cholesterol transporter 2)
- LRP4 (LDL receptor related protein 4)
- TGFBI (transforming growth factor beta induced)
- GPRC5A (G protein-coupled receptor class C group 5 member A)

Decreased expression (91):
SERPINF1, SNX10, SERPINB13, DDX39A, JADE2, TM4SF1, PIGB, TMEM158, RBBP8, C1S, MAFF, SLC25A14, SPRR3, SERPINA6, CXCL1, PLBD1, IL1RN, IGF2BP3, HLA-DQB1, MXRA5, PLTP, SMAD1, GPNMB, LYPD3, CFLAR,
ALDH3B2, KLF4, S100A9, NIBAN1, MAL, C1R, ICAM3, CXCL14, PI3, AZGP1, DDR1, HPGD, CAPN1, SPON1, SCGB2A2, SLCO4A1, UGT2B28, CFB, ATF5, NTS, NUP50, CHIC2, KRT15, SFN, KRT23,
SERPINA1, MAGEA3, CXCL8, SPINK5, IER3, MUC1, TPBG, BTG3, POLE2, INAVA, PLAT, CHRDL1, FABP5, FHL2, MAGEA6, NREP, CXADR, S100A6, POSTN, COL1A1, CPE, TSPAN4, ESR1, CDC20, TGFB3,
TRIB3, VCAN, CHEK1, SPATS2L, SPDEF, INPP4B, MUC4, ZWINT, CD59, IL17RB, MAFB, CDK2, TNC, TRIM29, IFRD2, ST14
